Set: CPC009 PC3 24H-BRD-K95561591-10.0
Species: Homo sapiens
Database: Enrichr library LINCS L1000 Chem Pert
Set type: genes differentially expressed after treatment with a drug or compound
Resource: https://clue.io/

Up-regulated or higher (17):
APOA1, ATP6V0C, ATXN7L1, BIN3, BRAP, CCHCR1, CDC14A, DHRS12, DNTTIP2, EDA, EIF4B, HDGFL3, HGD, ITFG1, NPRL3, PPP2R5B, SOS2

Down-regulated or lower (18):
- ABR (ABR activator of RhoGEF and GTPase)
- ACSBG1 (acyl-CoA synthetase bubblegum family member 1)
- ADRA1A (adrenoceptor alpha 1A)
- AMDHD2 (amidohydrolase domain containing 2)
- APOOL (apolipoprotein O like)
- ARHGAP33 (Rho GTPase activating protein 33)
- ARHGAP35 (Rho GTPase activating protein 35)
- ATF1 (activating transcription factor 1)
- ATXN2L (ataxin 2 like)
- CBFA2T2 (CBFA2/RUNX1 partner transcriptional co-repressor 2)
- DLEC1 (DLEC1 cilia and flagella associated protein)
- HNRNPH3 (heterogeneous nuclear ribonucleoprotein H3)
- HSPG2 (heparan sulfate proteoglycan 2)
- IL16 (interleukin 16)
- LAMB4 (laminin subunit beta 4)
- LILRA6 (leukocyte immunoglobulin like receptor A6)
- RREB1 (ras responsive element binding protein 1)
- TMT1A (thiol methyltransferase 1A)
